CRCGN014_HEPG2_3H:B24
Homo sapiens, Harmonizome dataset Carcinogenome Chemical Perturbation Carcinogenicity Signatures

isopropanol 42.4 um perturbation at 3 h in HEPG2 (Carcinogenome)

Set type: small molecule perturbation
Association: gene-small molecule perturbation associations by differential expression of gene following small molecule perturbation
Measurement: gene expression by L1000 assay

Increased expression (21):
ABCC5, MAP7, PEX11A, GNAI1, CHMP6, ADGRE5, ADRB2, CARMIL1, E2F2, RRS1, NUDT9, MLLT11, DIPK1A, FCHO1, MEST, KCNK1, VGLL4, CSK, PIH1D1, USP6NL, EXOSC4

Decreased expression (17):
- CCNB2 (cyclin B2)
- HSD17B11 (hydroxysteroid 17-beta dehydrogenase 11)
- SUPV3L1 (Suv3 like RNA helicase)
- PRPF4 (pre-mRNA splicing tri-snRNP complex factor PRPF4)
- RFC2 (replication factor C subunit 2)
- ZNF586 (zinc finger protein 586)
- ZDHHC6 (zDHHC palmitoyltransferase 6)
- PKIG (cAMP-dependent protein kinase inhibitor gamma)
- C2CD5 (C2 calcium dependent domain containing 5)
- GNAS (GNAS complex locus)
- NVL (nuclear VCP like)
- EIF5 (eukaryotic translation initiation factor 5)
- EDEM1 (ER degradation enhancing alpha-mannosidase like protein 1)
- BNIP3L (BCL2 interacting protein 3 like)
- WASHC4 (WASH complex subunit 4)
- RAI14 (retinoic acid induced 14)
- FAU (FAU ubiquitin like and ribosomal protein S30 fusion)
